Gene set: BRD-K61676471
Species: Homo sapiens
Database: Harmonizome dataset LINCS L1000 CMAP Chemical Perturbation Consensus Signatures
Set type: small molecule perturbation
Association: gene-small molecule associations by differential expression of gene following small molecule perturbation
Measurement: gene expression by L1000 assay

Increased expression (56):
TLR4, NFATC3, CUEDC1, NKX2-1, IL10, NFATC4, HADHA, UMOD, OR10H3, FRAT1, UBQLN4, TMEM80, KLHL27, MYO7B, SHOX, ABCG1, LMNA, RPS6, N4BP1, COL4A4, TRIM62, PELI1, CIT, PODNL1, RRP12,
NEDD4L, CA12, ALDH3A2, UNC119, KLF4, EBNA1BP2, CTDSPL, TTTY15, PTGS2, PTPRN2, GOLGA2, NINL, ZC2HC1A, COL4A3, NSD3, EOLA2-DT, ESRP2, ACOX1, LDOC1, IMPA2, DCAF4, TIAM2, MAP2K7, SERPINB13, AQP8,
IL1A, RNASE1, TRIM66, DAPP1, SLC12A1, RALGPS2

Decreased expression (57):
- PAFAH1B1 (platelet activating factor acetylhydrolase 1b regulatory subunit 1)
- WASHC4 (WASH complex subunit 4)
- PSMD4 (proteasome 26S subunit ubiquitin receptor, non-ATPase 4)
- UBE3C (ubiquitin protein ligase E3C)
- CTNNA2 (catenin alpha 2)
- SLC52A1 (solute carrier family 52 member 1)
- NIBAN1 (niban apoptosis regulator 1)
- STAT5B (signal transducer and activator of transcription 5B)
- HS2ST1 (heparan sulfate 2-O-sulfotransferase 1)
- ST3GAL6 (ST3 beta-galactoside alpha-2,3-sialyltransferase 6)
- FAIM2 (Fas apoptotic inhibitory molecule 2)
- PYGL (glycogen phosphorylase L)
- ZDHHC17 (zDHHC palmitoyltransferase 17)
- SLC2A5 (solute carrier family 2 member 5)
- FRS2 (fibroblast growth factor receptor substrate 2)
- SUB1 (SUB1 regulator of transcription)
- PTPRG (protein tyrosine phosphatase receptor type G)
- TNKS (tankyrase)
- PNMT (phenylethanolamine N-methyltransferase)
- SMIM7 (small integral membrane protein 7)
- HSD11B1 (hydroxysteroid 11-beta dehydrogenase 1)
- C1S (complement C1s)
- DCAF6 (DDB1 and CUL4 associated factor 6)
- BAALC (BAALC binder of MAP3K1 and KLF4)
- ANGPT1 (angiopoietin 1)
- C1orf21 (chromosome 1 open reading frame 21)
- LGALS1 (galectin 1)
- EIF4ENIF1 (eukaryotic translation initiation factor 4E nuclear import factor 1)
- GABRD (gamma-aminobutyric acid type A receptor subunit delta)
- SERPINF1 (serpin family F member 1)
- ANKRD28 (ankyrin repeat domain 28)
- TBC1D22B (TBC1 domain family member 22B)
- RAB40AL (RAB40A like)
- EPS15 (epidermal growth factor receptor pathway substrate 15)
- KCNJ6 (potassium inwardly rectifying channel subfamily J member 6)
- ABT1 (activator of basal transcription 1)
- APOBEC1 (apolipoprotein B mRNA editing enzyme catalytic subunit 1)
- LCP1 (lymphocyte cytosolic protein 1)
- LGALS3 (galectin 3)
- AADAC (arylacetamide deacetylase)
- SV2B (synaptic vesicle glycoprotein 2B)
- PCF11 (PCF11 cleavage and polyadenylation factor subunit)
- GLRX2 (glutaredoxin 2)
- DRG1 (developmentally regulated GTP binding protein 1)
- CDK6 (cyclin dependent kinase 6)
- OAZ1 (ornithine decarboxylase antizyme 1)
- SFI1 (SFI1 centrin binding protein)
- SLC37A1 (solute carrier family 37 member 1)
- ARHGDIG (Rho GDP dissociation inhibitor gamma)
- NKAPD1 (NKAP domain containing 1)
- PLEKHO1 (pleckstrin homology domain containing O1)
- PSG2 (pregnancy specific beta-1-glycoprotein 2)
- PCTP (phosphatidylcholine transfer protein)
- COL6A2 (collagen type VI alpha 2 chain)
- MFGE8 (milk fat globule EGF and factor V/VIII domain containing)
- ZMYM6 (zinc finger MYM-type containing 6)
- TYROBP (transmembrane immune signaling adaptor TYROBP)
